# Bisphenol A 6623 human GSE17624 sample 2654

Organism: Homo sapiens
Source: Enrichr library Drug Perturbations from GEO
Set type: genes differentially expressed after treatment with a drug or compound
Resource: http://www.ncbi.nlm.nih.gov/geo/

Up-regulated or higher (319):
ABCE1, ACTG1, ADIPOR1, ADIPOR2, ADRM1, AKR1C3, AMIGO2, ANLN, ANXA2, ANXA3, ARF4, ARPC1A, ATF4, ATP5MF, ATP5MK, ATP5PO, B2M, BANF1, BOLA3, BSG, BZW1, C1QBP, C2CD5, C6orf62, CALM2,
CCDC6, CCN1, CCNB1, CCNC, CDC20, CEBPB, CFAP20, CHCHD2, CHMP2B, CIAO2A, CKS1B, CLIC1, CLK2, CMSS1, COPB1, COX14, COX4I1, COX6A1, COX7A2, CPNE3, CRISPLD1, CTBP2, CTDNEP1, CTNNAL1, CTSV,
CYP1B1, DAP, DDOST, DDX18, DDX47, DEGS1, DHCR24, DHX15, DPM1, DRAP1, DSP, DSTN, EBPL, EEF1D, EEF1G, EIF1, EIF2B1, EIF3CL, EIF3L, EIF4A2, ELOVL7, EMC4, EPCAM, EPS8, EZR,
F2RL1, FABP5, FAM177A1, FAT1, FAT2, FHL2, FMR1, FOXD1, FTH1P5, GARS1, GET1, GHITM, GJA1, GLB1, GOLPH3, GSTP1, GTF2B, GTF2H3, H4C3, HERPUD1, HEXB, HIPK3, HMGN3, HNRNPA1, HNRNPA1L2,
HNRNPA1P10, HNRNPA2B1, HNRNPH1, HSD17B7, HSPE1, ID1, IFITM2, IGFBP6, ISCU, IVNS1ABP, KDELR3, KHDC4, KRT80, KRTCAP2, LDHB, LGALS3, LOC100134445, LOC100505650, LOC100510649, LPCAT1, LRRC59, LSM12, LSM7, MCM6, MCM7,
MEPCE, MICU2, MIR1244-3, MIR4435-2HG, MMGT1, MORF4L1, MRFAP1, MRPL3, MRPL32, MRPL33, MRPS24, MT-ND6, MT1H, MT1HL1, MT1X, MT2A, MXRA7, MYBL2, MYOF, NACA, NBPF14, NCEH1, NCOA4, NDUFA8, NDUFAB1,
NDUFS5, NEDD1, NEDD8, NME1, NME1-NME2, NPTN, NSA2, NUDT21, OAT, ODC1, PANK3, PAPSS1, PCNA, PDCD10, PDIA6, PEG10, PFDN2, PHACTR2, PHB1, PHB2, PHLDA2, PIGS, PIK3R3, PNRC2, POLR2J,
PPA1, PPIB, PPIL3, PPP1CC, PPP1R15B, PPP2CB, PPT1, PRELID1, PRMT1, PSAP, PSMA4, PSMA6, PSMA7, PSMC4, PSMD8, PSME2, PTBP1, PTS, RAB13, RACK1, RAI14, RAN, RAP1B, RELCH, RHOA,
RND3, RNF11, RNF167, RNF44, ROMO1, RPL11, RPL18, RPL18AP3, RPL21, RPL23A, RPL26, RPL26L1, RPL29, RPL30, RPL35, RPL37, RPL37A, RPL6, RPS15A, RPS16, RPS17, RPS18, RPS19, RPS23, RPS26,
RPS29, RPS3, RPS3A, RPS5, RPS6, RPS8, RPSA, RSL24D1, S100A16, SAT1, SCAF8, SEC11A, SEC24B, SEC61G, SEM1, SERTAD3, SETP4, SFN, SLC25A46, SLC38A1, SLC52A2, SLC7A5, SMN2, SMPD2, SNHG1,
SNRPD2, SNRPF, SNRPG, SNU13, SNX6, SNX7, SPIN1, SRA1, SRRM1, SRSF6, SS18L2, STAU1, STRAP, STT3A, SUB1, SUMO3, TAGLN, TAGLN2, TBCA, TFPI2, TIMCC, TIMMDC1, TIMP1, TLNRD1, TMA7,
TMBIM6, TMEM14C, TMEM209, TMEM258, TMSB4X, TNNC1, TOMM20, TOMM6, TPD52L1, TPX2, TRAPPC5, TRIP12, TSPAN13, TTC19, TTLL12, TUBA1C, TUBA4A, TUBB2A, TUBB3, TUBB6, TXN, TXNRD1, UBA2, UBA52, UBC,
UBE2C, UBE2H, UBL3, UFC1, UQCRB, UQCRQ, USP16, VCL, VOPP1, WDR45B, WDR82, XPOT, YWHAG, YWHAZ, ZC3HC1, ZCRB1, ZNF415, ZNG1A, ZNG1F

Down-regulated or lower (281):
ACOT4, ACTN4, ACTR10, AHSA1, AKT1, ALDH2, ALDOA, AMOTL2, ANP32A, ANP32B, AP2M1, APEX1, ARPC1B, ASF1B, ASS1, ATP1A1, ATP5F1B, ATP5F1E, ATP5MJ, ATP5PF, ATP6V0C, ATP6V0E2, BASP1, BEX2, BEX5,
BIRC2, BRD9, BRI3BP, BTG3, C19orf33, CALR, CAPNS1, CCDC47, CCNB1IP1, CCND1, CCNI, CCT3, CD81, CDH1, CDK2AP1, CEP170B, CERS2, CHKB, CHMP4B, CISD1, CNBP, CNN2, COX5B, COX6C, COX7A2L,
COX8A, CREG1, CRELD2, CSK, CTNNB1, CUTA, CWC15, CXXC5, CYC1, DAD1, DARS1, DBI, DCAF6, DCTN3, DCXR, DDB1, DDIT4, DERA, DGCR6L, DNTTIP2, DUS1L, DVL3, DYNLL1, DYNLT1, EEF1B2,
EEF2, EFTUD2, EIF4A1, EIF4A3, EMC10, EMC6, EMX2, EPB41L4A-AS1, EPHX1, ERH, ERP29, FASN, FGF18, FIBP, FLNA, GADD45A, GAR1, GLO1, GLRX5, GNAS, GNG5, GPI, GPX3, GPX4, GRB2,
GTF2IP1, GYS1, H2AZ1, H2BC12, HINT2, HK1, HMGB3, HNRNPA3, HNRNPK, HNRNPR, HOXB7, HSP90AA1, HSPA1B, HSPA8, HSPB1, HYOU1, IARS2, IFITM3, IGFBP2, IGFBP3, ITM2B, JUP, KRT18, LAMA5, LAMTOR1,
LAPTM4B, LBR, LDHA, LDOC1, LMNB1, LOC100507625, LSM1, LSM4, LSR, LUZP6, M6PR, MAL2, MALAT1, MARCKSL1, MCM2, MCM3, MIF, MKNK2, MLF2, MRPL10, MRPL15, MRPS33, MRPS6, MSN, MSX1,
MT-CO2, MT-CO3, MT-ND3, MT-ND4, MTA1, MTCH1, MYH9, MYL12A, MYL6, NDRG1, NDUFA1, NDUFB5, NDUFS2, NDUFS3, NT5C3B, NUCLEOLIN, OAZ1, OSTC, OXA1L, PABPC1, PARP1, PDRG1, PEBP1, PERP, PFKP,
PFN2, PKM, PLXNB2, POLR2G, POLR2I, PPDPF, PPIA, PPM1G, PPP2R1A, PRDX1, PRDX4, PRDX5, PRKACA, PRPF19, PSAT1, PSMB6, PSMC2, RAB5IF, RAC1, RBM3, RCC2, RCN2, RHOC, RNASEK, RPA2,
RPL13A, RPL22L1, RPL27, RPL32, RPL34, RPL35A, RPL39, RPL8, RPL9, RPN2, RPS12, RPS13, RPS14P3, RPS15, RPS20, RPS27A, RPS9, S100A10, S100A6, SALL2, SCNN1A, SELENOW, SEPTIN9, SERINC5, SET,
SLC25A3, SLC25A5, SLIRP, SNRPB, SNRPB2, SOD1, SPCS1, SPON1, SRP68, SRP9, SRSF9, ST13, STX18, SUMO2, SYAP1, SYNGR2, TAF6, TAF7, TGFBI, TIMP2, TM9SF2, TMED2, TMEM147, TMEM98, TOMM7,
TPI1, TPT1, TRAPPC3, TRIM28, TRIP10, TRMT112, TRMT5, TSPAN1, TTYH3, TUBA1B, TUBB, TXNL4A, UBB, UBE2E2, UBE2E3, UBE2NL, UCP2, UQCRC1, USP5, VAT1, WASHC1, WDR83OS, XRCC6, YBX1, YDJC,
YWHAB, ZIC2, ZMAT2, ZMPSTE24, ZNF580, ZWINT

Study: GSE17624
